# B3GNT9

Organism: Homo sapiens
Source: CM4AI KOLF21J CRISPRi Gene Perturbation Atlas, Harmonizome

Up-regulated genes (214):
ADAMTSL5, ALOX15, ANGPTL6, ARHGAP20, ARHGAP36, ARHGDIB, ATL1, ATOH1, B3GNT5, BIRC3, BLOC1S4, C2orf80, C8orf74, CAMTA2, CANT1, CCR6, CDKN2A, CDS2, CEP97, CES4A, CHL1, CLDN34, CLXN, COIL, COMMD2,
CPLANE2, CPLX4, CRYGB, CRYGN, CSF3R, CWC15, CYLC2, CYSRT1, DDN, DEFB1, DEGS2, DLL4, DMRTA2, DNAI7, DPEP2, DPPA5, DRD5, EEFSEC, ELAVL4, ELF4, ELFN2, ENPP7, EXOC3L1, F2, F2RL3,
FAM131B, FAM237B, FOXP2, FPR1, FZD1, GAD2, GAGE10, GALNT9, GATA2, GC, GFER, GH1, GLIPR1L2, GLO1, GLRA3, GLRB, GLYAT, GOLGA6L2, GPT, GRK7, GRXCR2, H2BC1, H2BK1, H4C15, HAL,
HES3, HKDC1, HLA-A, HLX, HMMR, HNRNPA2B1, HSD3B7, IDI2, IFTAP, IL22RA1, IP6K1, ITK, KCNJ3, KCNT1, KIF4B, KRT23, LATS1, LCNL1, LDB1, LGI1, LITAFD, LOC102724877, LRRC24, LRRC3, LRRC38,
MARCOL, MEOX1, MMP12, MPP4, MROH5, MS4A18, MSL3, MT1A, MYH13, NCAM1, NDUFAF8, NFATC3, NOTUM, NPPA, NTMT1, NUAK2, NUP160, NUP58, NUTM2D, OAZ3, ODAPH, OR1C1, OR2AG2, OR52E5, OR6Y1,
OTP, PCDHGA2, PCDHGB3, PLA2G5, PLAAT2, PLEKHA1, PLGLB2, PLLP, PLPP4, POF1B, POLR2J2, PPBP, PPP1R14C, PROZ, PRPF4, PRSS33, PRSS54, PTCHD3, PTGFR, PTP4A1, PVRIG, PXT1, RAD9B, RALA, RASA1,
REST, RGPD5, RGR, RNF144B, RPEL1, RSPH6A, RWDD1, SAMD11, SCNN1G, SCUBE3, SDR16C5, SEC24A, SERINC4, SFXN5, SH3D19, SIGLEC7, SKAP1, SLC26A5, SLC6A1, SLC7A7, SLX1B, SOAT2, SON, SOX11, SPATA31H1,
SPDYE8, SPEGNB, SPINT4, STYXL2, SUN3, SYNPO, TAL2, TCP11, TEX12, TEX13C, TEX29, TEX52, TFEC, THBD, TM9SF1, TMEM132C, TMEM217, TMX4, TNFAIP1, TNFAIP6, TNFRSF14, TNFRSF6B, TRADD, TRIM7, TTC9B,
UBQLNL, UBXN10, UNC13C, UNC45B, USP35, VAV1, VSX2, WNT16, ZAN, ZBTB11, ZNF503, ZNF556, ZNF600, ZNF821
